# CPC006 HCC515 24H-importazole-60.0

Organism: Homo sapiens
Source: Enrichr library LINCS L1000 Chem Pert
Set type: genes differentially expressed after treatment with a drug or compound
Resource: https://clue.io/

Up-regulated or higher (73):
- A4GALT (alpha 1,4-galactosyltransferase (P1PK blood group))
- ABLIM1 (actin binding LIM protein 1)
- ADCY2 (adenylate cyclase 2)
- ALDH1L1 (aldehyde dehydrogenase 1 family member L1)
- ANGPT2 (angiopoietin 2)
- ANP32A (acidic nuclear phosphoprotein 32 family member A)
- AP2S1 (adaptor related protein complex 2 subunit sigma 1)
- APOE (apolipoprotein E)
- ARHGAP28 (Rho GTPase activating protein 28)
- ARHGEF3 (Rho guanine nucleotide exchange factor 3)
- ARL2BP (ARF like GTPase 2 binding protein)
- ATP6V0E1 (ATPase H+ transporting V0 subunit e1)
- C2CD5 (C2 calcium dependent domain containing 5)
- C5 (complement C5)
- CAV2 (caveolin 2)
- CAV3 (caveolin 3)
- CBLL1 (Cbl proto-oncogene like 1)
- CBX3 (chromobox 3)
- CCDC30 (coiled-coil domain containing 30)
- CCL25 (C-C motif chemokine ligand 25)
- CCNA2 (cyclin A2)
- CCR9 (C-C motif chemokine receptor 9)
- CDK10 (cyclin dependent kinase 10)
- CDK4 (cyclin dependent kinase 4)
- COL1A1 (collagen type I alpha 1 chain)
- CRAT (carnitine O-acetyltransferase)
- DERA (deoxyribose-phosphate aldolase)
- DHPS (deoxyhypusine synthase)
- DHRS7 (dehydrogenase/reductase 7)
- DSTNP2 (DSTN pseudogene 2)
- DUSP3 (dual specificity phosphatase 3)
- DYRK1B (dual specificity tyrosine phosphorylation regulated kinase 1B)
- EEF1D (eukaryotic translation elongation factor 1 delta)
- ERBB3 (erb-b2 receptor tyrosine kinase 3)
- EZH1 (enhancer of zeste 1 polycomb repressive complex 2 subunit)
- GJB3 (gap junction protein beta 3)
- GOSR2 (golgi SNAP receptor complex member 2)
- GUCY1B1 (guanylate cyclase 1 soluble subunit beta 1)
- GUCY1B2 (guanylate cyclase 1 soluble subunit beta 2 (pseudogene))
- GULP1 (GULP PTB domain containing engulfment adaptor 1)
- HDGFL3 (HDGF like 3)
- HEY1 (hes related family bHLH transcription factor with YRPW motif 1)
- HIGD1B (HIG1 hypoxia inducible domain family member 1B)
- HIGD2A (HIG1 hypoxia inducible domain family member 2A)
- HINT1 (histidine triad nucleotide binding protein 1)
- HLF (HLF transcription factor, PAR bZIP family member)
- HMX1 (H6 family homeobox 1)
- HSD17B11 (hydroxysteroid 17-beta dehydrogenase 11)
- HUS1 (HUS1 checkpoint clamp component)
- IL6 (interleukin 6)
- IMPDH1 (inosine monophosphate dehydrogenase 1)
- JPT2 (Jupiter microtubule associated homolog 2)
- KATNB1 (katanin regulatory subunit B1)
- KDM4A (lysine demethylase 4A)
- KLF3-AS1 (KLF3 antisense RNA 1)
- LOC57399
- LOX (lysyl oxidase)
- MPIG6B (megakaryocyte and platelet inhibitory receptor G6b)
- OAT (ornithine aminotransferase)
- PMM2 (phosphomannomutase 2)
- PTK2B (protein tyrosine kinase 2 beta)
- RAD51C (RAD51 paralog C)
- RHOV (ras homolog family member V)
- SDHAF3 (succinate dehydrogenase complex assembly factor 3)
- SH3BP5 (SH3 domain binding protein 5)
- SHB (SH2 domain containing adaptor protein B)
- STK10 (serine/threonine kinase 10)
- TAX1BP1 (Tax1 binding protein 1)
- TRIM13 (tripartite motif containing 13)
- UBE2C (ubiquitin conjugating enzyme E2 C)
- UBQLN2 (ubiquilin 2)
- VWA7 (von Willebrand factor A domain containing 7)
- ZNF287 (zinc finger protein 287)

Down-regulated or lower (146):
- BCL6 (BCL6 transcription repressor)
- AMD1 (adenosylmethionine decarboxylase 1)
- CHD9 (chromodomain helicase DNA binding protein 9)
- IKBKE (inhibitor of nuclear factor kappa B kinase subunit epsilon)
- CLN3 (CLN3 lysosomal/endosomal transmembrane protein, battenin)
- RRN3 (RNA polymerase I transcription factor RRN3)
- ABCC8 (ATP binding cassette subfamily C member 8)
- FXYD3 (FXYD domain containing ion transport regulator 3)
- EXTL1 (exostosin like glycosyltransferase 1)
- APPBP2 (amyloid beta precursor protein binding protein 2)
- DGCR5 (DiGeorge syndrome critical region gene 5)
- B3GALT1 (beta-1,3-galactosyltransferase 1)
- TJAP1 (tight junction associated protein 1)
- BZW1 (basic leucine zipper and W2 domains 1)
- CLU (clusterin)
- AKT1 (AKT serine/threonine kinase 1)
- ADAM3A (ADAM metallopeptidase domain 3A (pseudogene))
- DNASE2 (deoxyribonuclease 2, lysosomal)
- SMYD3 (SET and MYND domain containing 3)
- ABCC6 (ATP binding cassette subfamily C member 6)
- DDR2 (discoidin domain receptor tyrosine kinase 2)
- ACSL5 (acyl-CoA synthetase long chain family member 5)
- DDR1 (discoidin domain receptor tyrosine kinase 1)
- AMPD2 (adenosine monophosphate deaminase 2)
- DCAKD (dephospho-CoA kinase domain containing)
- ATP2C1 (ATPase secretory pathway Ca2+ transporting 1)
- SNHG20 (small nucleolar RNA host gene 20)
- CENPE (centromere protein E)
- ELAVL1 (ELAV like RNA binding protein 1)
- TENT4A (terminal nucleotidyltransferase 4A)
- CDKN2D (cyclin dependent kinase inhibitor 2D)
- RETREG2 (reticulophagy regulator family member 2)
- AKTIP (AKT interacting protein)
- EGR1 (early growth response 1)
- EGFR (epidermal growth factor receptor)
- EXOG (exo/endonuclease G)
- PUF60 (poly(U) binding splicing factor 60)
- OXCT1 (3-oxoacid CoA-transferase 1)
- LSR (lipolysis stimulated lipoprotein receptor)
- TXLNA (taxilin alpha)
- EDN1 (endothelin 1)
- EVX1 (even-skipped homeobox 1)
- CPNE6 (copine 6)
- LAMA3 (laminin subunit alpha 3)
- CD55 (CD55 molecule (Cromer blood group))
- ZSCAN12 (zinc finger and SCAN domain containing 12)
- CTRB2 (chymotrypsinogen B2)
- COX7A2 (cytochrome c oxidase subunit 7A2)
- LDAH (lipid droplet associated hydrolase)
- CMAHP (cytidine monophospho-N-acetylneuraminic acid hydroxylase, pseudogene)
- C2 (complement C2)
- GLRX (glutaredoxin)
- AMPD1 (adenosine monophosphate deaminase 1)
- BTD (biotinidase)
- ACTR5 (actin related protein 5)
- ADH5 (alcohol dehydrogenase 5 (class III), chi polypeptide)
- POP4 (POP4 ribonuclease P/MRP subunit)
- LHCGR (luteinizing hormone/choriogonadotropin receptor)
- ADAMTS7 (ADAM metallopeptidase with thrombospondin type 1 motif 7)
- STAT5B (signal transducer and activator of transcription 5B)
- MIA2 (MIA SH3 domain ER export factor 2)
- IDH3G (isocitrate dehydrogenase (NAD(+)) 3 non-catalytic subunit gamma)
- ADCY2 (adenylate cyclase 2)
- KIR3DL1 (killer cell immunoglobulin like receptor, three Ig domains and long cytoplasmic tail 1)
- TRAM2 (translocation associated membrane protein 2)
- CHN1 (chimerin 1)
- COL10A1 (collagen type X alpha 1 chain)
- GPRASP3 (G protein-coupled receptor associated sorting protein family member 3)
- TARBP1 (tRNA guanosine 2 -O-methyltransferase TARBP1)
- GAR1 (GAR1 ribonucleoprotein)
- EIF2B3 (eukaryotic translation initiation factor 2B subunit gamma)
- DPY19L2P2 (DPY19L2 pseudogene 2)
- ATXN7L1 (ataxin 7 like 1)
- ADAM17 (ADAM metallopeptidase domain 17)
- CAPNS1 (calpain small subunit 1)
- CES1 (carboxylesterase 1)
- TRAPPC6A (trafficking protein particle complex subunit 6A)
- F7 (coagulation factor VII)
- MEF2C (myocyte enhancer factor 2C)
- BMAL1 (basic helix-loop-helix ARNT like 1)
- KAT7 (lysine acetyltransferase 7)
- DOCK9 (dedicator of cytokinesis 9)
- MAPKAPK5 (MAPK activated protein kinase 5)
- GABRG2 (gamma-aminobutyric acid type A receptor subunit gamma2)
- AMZ2 (archaelysin family metallopeptidase 2)
- GABRR2 (gamma-aminobutyric acid type A receptor subunit rho2)
- H2BC8 (H2B clustered histone 8)
- CHL1 (cell adhesion molecule L1 like)
- ATP5MJ (ATP synthase membrane subunit j)
- TGFBR2 (transforming growth factor beta receptor 2)
- COX7B (cytochrome c oxidase subunit 7B)
- HSPA1A (heat shock protein family A (Hsp70) member 1A)
- PSORS1C2 (psoriasis susceptibility 1 candidate 2)
- YKT6 (YKT6 vesicular SNARE protein)
- ABCF2 (ATP binding cassette subfamily F member 2)
- ARHGAP1 (Rho GTPase activating protein 1)
- BBIP1 (BBSome interacting protein 1)
- BNC2 (basonuclin zinc finger protein 2)
- NOLC1 (nucleolar and coiled-body phosphoprotein 1)
- ADGRE3 (adhesion G protein-coupled receptor E3)
- XBP1 (X-box binding protein 1)
- GFPT1 (glutamine--fructose-6-phosphate transaminase 1)
- AKR1C1 (aldo-keto reductase family 1 member C1)
- SLITRK2 (SLIT and NTRK like family member 2)
- AMH (anti-Mullerian hormone)
- CACNB1 (calcium voltage-gated channel auxiliary subunit beta 1)
- DUSP26 (dual specificity phosphatase 26)
- COMMD8 (COMM domain containing 8)
- ETV5 (ETS variant transcription factor 5)
- ADCK2 (aarF domain containing kinase 2)
- BTF3 (basic transcription factor 3)
- GDPD5 (glycerophosphodiester phosphodiesterase domain containing 5)
- APOA1 (apolipoprotein A1)
- CYP1A1 (cytochrome P450 family 1 subfamily A member 1)
- CKLF (chemokine like factor)
- CDC16 (cell division cycle 16)
- DPF2 (double PHD fingers 2)
- FGFR2 (fibroblast growth factor receptor 2)
- GTPBP4 (GTP binding protein 4)
- CRYGC (crystallin gamma C)
- PRR5 (proline rich 5)
- CSGALNACT2 (chondroitin sulfate N-acetylgalactosaminyltransferase 2)
- ADAMTS2 (ADAM metallopeptidase with thrombospondin type 1 motif 2)
- AURKA (aurora kinase A)
- UBE3C (ubiquitin protein ligase E3C)
- DNPH1 (2'-deoxynucleoside 5'-phosphate N-hydrolase 1)
- GNA11 (G protein subunit alpha 11)
- PRY (PTPN13 like Y-linked)
- APOBEC3C (apolipoprotein B mRNA editing enzyme catalytic subunit 3C)
- FAF1 (Fas associated factor 1)
- CLSTN1 (calsyntenin 1)
- SMC4 (structural maintenance of chromosomes 4)
- CNOT4 (CCR4-NOT transcription complex subunit 4)
- IARS2 (isoleucyl-tRNA synthetase 2, mitochondrial)
- DAXX (death domain associated protein)
- ALDH6A1 (aldehyde dehydrogenase 6 family member A1)
- ABCD3 (ATP binding cassette subfamily D member 3)
- DUSP7 (dual specificity phosphatase 7)
- TIMM17B (translocase of inner mitochondrial membrane 17B)
- DDAH1 (dimethylarginine dimethylaminohydrolase 1)
- PAF1 (PAF1 component of Paf1/RNA polymerase II complex)
- GPATCH3 (G-patch domain containing 3)
- ETF1 (eukaryotic translation termination factor 1)
- TSLIG2 (tRNA splicing ligase complex subunit 2)
- AP3S2 (adaptor related protein complex 3 subunit sigma 2)
- PPWD1 (peptidylprolyl isomerase domain and WD repeat containing 1)
